FIP1L1 (DataSet_02_103)
Homo sapiens, KnockTF

Method: differential expression after knockdown or knockout of a transcription factor or cofactor; direction is not given

Most changed genes, in the source's order (500):
ANXA1, TMEM125, MYBPH, LAMA2, CHI3L1, PRKN, LAYN, CPA4, UCA1, TSPOAP1, COL11A1, TFPI2, RHOH, C9orf153, LRRC17, SPOCK1, NRG1, CST4, ADAM19, SOCS2, ZAN, KCTD19, SYNPO2L, FADS6, TNS4,
MYEOV, LILRA2, PCLO, HLA-DOA, ZCWPW2, PRR5L, LBP, LTK, DLGAP3, SEZ6, CCR7, SLC26A9, MIA, TMEM190, HCST, UNC5A, SELENOV, HAL, S100A3, DLEC1, NCF2, MMP3, COL1A1, KRT13, CACNA1F,
PRRX1, GPC5, TNFRSF9, CHST11, CNGA1, SLC22A25, ECT2L, CTSE, GGT5, TAGLN3, ARG1, IL11, ADAMTS14, ZSCAN10, DPYSL5, CCDC110, ODF2L, KLK6, CLIP4, GFPT2, SEMA3C, GPR85, NELL2, CFAP90, KRTAP3-1,
ITGA3, PRF1, VGLL3, KRT81, SP6, TLX1, CABP1, COL28A1, CALR3, ALPL, CEBPE, DAAM2, PSORS1C1, KLRC3, TLR4, ANKRD1, PLCB4, WNT5B, KLHDC7B, RASGRP3, HEPHL1, TNF, EGR3, RGR, ITGA5,
ESAM, SLC5A11, MPO, BEND6, CD79A, SLC26A3, IGFL4, RRAD, CCL5, TNFRSF1B, LBH, HMGCS2, CCDC116, MYLK4, ATP2B2, COMP, POU2F2, SLC12A3, TG, LRAT, AANAT, KRTAP5-9, SYNPO, SRPX2, MYO1F,
NGFR, INSL3, CDKN2B, MIXL1, FOXP3, KLHL4, COL12A1, GPD2, PCDH19, SLIT3, MEG3, NINJ2, MICAL2, CLDN14, FGFR2, DUSP5, SCN2B, HSPB8, BCL2A1, PCNX2, JCAD, CCL22, TIMD4, NAV3, PDZRN3,
PELI2, LGSN, SLC26A7, TDRD12, SLCO2A1, DES, CAMK1D, LRRK2, CRYAB, PRSS22, GGT6, TENT5B, ANXA3, RNASE13, ANKRD53, CAPNS2, BDH1, SLC22A7, MUC12, AGTR1, CNN1, PRLR, LRRN4, BATF, GMFG,
MYOF, PSTPIP1, KCNAB3, MCF2L2, STYK1, LAMB4, IRAG2, FGL2, CD96, SLC45A1, PRSS12, SLC13A4, LYPD6, LOC284632, DEFB1, IFI27L2, ACSM2B, MECOM, TULP2, CHRNA1, CBY2, PEAR1, APOC3, TMC5, ARMH1,
ASB2, CLCF1, NTSR1, CDCP1, NPB, OR1F2P, TIMP1, IL18, FHL1, TFF2, LOC200772, RSPH10B2, LAIR2, PAEP, ARHGAP40, TMEM63C, S100A5, BIK, PLAU, ITGA10, DOCK3, MYH15, SAMSN1, GRHL3, RANBP3L,
ANKRD33, NPTX1, GREM2, KRT12, SFMBT2, FHIT, PLAT, UROC1, CYP17A1, PSG4, SELPLG, TFF1, FAM81A, DUOXA1, ETS1, TRAF3IP3, FOXD1, PMAIP1, WFDC3, POLN, SCUBE2, GPBAR1, ACSM5, CYP24A1, EPHB1,
TNFSF15, ITIH1, KRT15, ACSM2A, C6orf141, HOXA11, COX6B2, EMP3, SNCG, TMEM92, CD52, ADRA1D, LOC100422737, KLRC2, SSBP2, CCL16, LOX, GOLGA8IP, SERPINB8, SNAI2, AFM, SLC25A2, SPOCD1, FAM171B, COL3A1,
MYO7B, CATSPER1, PSG9, SHC4, CCN1, KRT7, CCL26, SNPH, FABP1, FAM99A, ELOVL3, PRPH2, S1PR4, SCN1A, PDLIM4, LETM2, CAPN8, LY6G5C, CD3D, MEFV, RETREG1, IL27, EPO, SLC25A47, SLC22A1,
ECM1, TPSB2, C1orf94, HSPB7, COLQ, IGFBP6, OSBP2, UPB1, GPHA2, CPSF4L, CYP3A43, KRT31, ARHGAP9, CHAD, DLX3, DNASE1L3, QPCT, S100A11, SLC22A17, TMSB4X, PODNL1, NAALADL1, CHRNA2, H4C1, SULT2A1,
PDZK1IP1, HHATL, CELF4, ST8SIA5, AQP9, GABRR2, CPXM2, HSPA12B, HRH4, PNLDC1, FBLN2, PRICKLE2, C2CD4C, RP1L1, MAP6D1, TRIM29, SERPINE2, AKR1D1, INHBB, SPATA31H1, MPP3, MYO1G, CTHRC1, TMEM156, TBX10,
GCNT3, NOSTRIN, LIPH, GATM, UPK3A, FREY1, ELK3, APOM, KLRC4, PRKACB, RTL9, SAP25, PROZ, FMNL1, KRT37, KRTCAP3, PLP1, TSHZ3, EPSTI1, FERMT3, GPR176, PODN, EXD1, HEATR4, CATSPERG,
DDC, SYP, RAC2, ARL11, NR4A2, FPR3, BHLHE41, TPD52L1, LEMD1, GRAMD1C, C8A, SNX32, C1orf54, PGLYRP2, AGXT, DKK4, RAPGEF4, CPM, KCNJ4, MCTP1, PNLIPRP2, FLJ16779, RBP1, MMRN2, LTB4R,
TTC9, MYOZ3, HCLS1, MAP3K12, PLG, CSDC2, ARHGDIB, ZNF114, FAM99B, PRSS23, CDH26, ATL1, NPPB, TOMM34, CD274, PARP6, TMEM40, PKLR, TSPAN1, ITGAL, CACNA1G, MMP25, MEF2C, RGS17, GRIK5,
SGCA, OTOF, IFI44L, GABPB2, LRRC15, ZNF648, CSMD1, LOC100128164, C1orf210, F2RL1, KRT80, NFE2L3, AFP, PROCR, ADAMTS9, SSC5D, TIE1, DGKH, GIP, PDP1, IGFN1, SLIT2, ESRRB, MAPK11, XPNPEP2,
ASPHD2, EGR4, KCNJ14, PCP4L1, FBXO17, TEKT3, HPN, MYRIP, RPLP0P2, BIRC3, IL23A, GBP3, ARHGAP23, CDH3, COX4I2, MPPED1, ITGBL1, GSTA2, CXCL2, MAPK15, RAB3B, ATP1B2, CD82, LEFTY2, GGN,
ATP6V1B1, GNMT, HS3ST5, SELENOP, FA2H, CDH23, TMEM86A, SOHLH1, H2BC3, CTRB2, ARSI, PAG1, APOA5, TRPM5, CCDC80, MYL7, TSPO2, FGF12, GATA5, GBX2, C1QTNF4, TSGA10IP, AMTN, FOXC1, PNCK
